# LJP006 HCC515 24H-lapatinib-0.12

Organism: Homo sapiens
Source: Enrichr library LINCS L1000 Chem Pert
Set type: genes differentially expressed after treatment with a drug or compound
Resource: https://clue.io/

Up-regulated or higher (59):
- ADGRG1 (adhesion G protein-coupled receptor G1)
- AKR1C1 (aldo-keto reductase family 1 member C1)
- AKR1C2 (aldo-keto reductase family 1 member C2)
- AKR1C3 (aldo-keto reductase family 1 member C3)
- ALDH1A1 (aldehyde dehydrogenase 1 family member A1)
- ANXA4 (annexin A4)
- BCL6 (BCL6 transcription repressor)
- CAPN1 (calpain 1)
- CCNG2 (cyclin G2)
- CFB (complement factor B)
- CP (ceruloplasmin)
- CTSH (cathepsin H)
- DAB2 (DAB adaptor protein 2)
- EPHX1 (epoxide hydrolase 1)
- FBN2 (fibrillin 2)
- FGA (fibrinogen alpha chain)
- FGB (fibrinogen beta chain)
- FGFR4 (fibroblast growth factor receptor 4)
- FGG (fibrinogen gamma chain)
- FN1 (fibronectin 1)
- GLUL (glutamate-ammonia ligase)
- GPNMB (glycoprotein nmb)
- HLA-DQA1 (major histocompatibility complex, class II, DQ alpha 1)
- HMGCS1 (3-hydroxy-3-methylglutaryl-CoA synthase 1)
- HMOX1 (heme oxygenase 1)
- IGFBP2 (insulin like growth factor binding protein 2)
- JUP (junction plakoglobin)
- KLHL21 (kelch like family member 21)
- LCN2 (lipocalin 2)
- LGALS3 (galectin 3)
- MAOA (monoamine oxidase A)
- MSMB (microseminoprotein beta)
- MUC1 (mucin 1, cell surface associated)
- NEAT1 (nuclear paraspeckle assembly transcript 1)
- NEBL (nebulette)
- PBXIP1 (PBX homeobox interacting protein 1)
- PCP4 (Purkinje cell protein 4)
- PDGFD (platelet derived growth factor D)
- PLEKHA5 (pleckstrin homology domain containing A5)
- PLXNB1 (plexin B1)
- POU2AF1 (POU class 2 homeobox associating factor 1)
- PPL (periplakin)
- QPRT (quinolinate phosphoribosyltransferase)
- S100A8 (S100 calcium binding protein A8)
- S100A9 (S100 calcium binding protein A9)
- SC5D (sterol-C5-desaturase)
- SCD (stearoyl-CoA desaturase)
- SCNN1A (sodium channel epithelial 1 subunit alpha)
- SERPINA1 (serpin family A member 1)
- SERPINF1 (serpin family F member 1)
- SORL1 (sortilin related receptor 1)
- SPINK1 (serine peptidase inhibitor Kazal type 1)
- ST3GAL5 (ST3 beta-galactoside alpha-2,3-sialyltransferase 5)
- TACSTD2 (tumor associated calcium signal transducer 2)
- TARP (TCR gamma alternate reading frame protein)
- TNFSF10 (TNF superfamily member 10)
- UCP2 (uncoupling protein 2)
- UGDH (UDP-glucose 6-dehydrogenase)
- XBP1 (X-box binding protein 1)

Down-regulated or lower (38):
- ANO1 (anoctamin 1)
- AP1S2 (adaptor related protein complex 1 subunit sigma 2)
- CALML5 (calmodulin like 5)
- CCND1 (cyclin D1)
- CDH11 (cadherin 11)
- DUSP5 (dual specificity phosphatase 5)
- DUSP6 (dual specificity phosphatase 6)
- DUSP7 (dual specificity phosphatase 7)
- ETV1 (ETS variant transcription factor 1)
- FKBP14 (FKBP prolyl isomerase 14)
- FOSL1 (FOS like 1, AP-1 transcription factor subunit)
- GAL (galanin and GMAP prepropeptide)
- HBEGF (heparin binding EGF like growth factor)
- IER3 (immediate early response 3)
- IFI16 (interferon gamma inducible protein 16)
- LTF (lactotransferrin)
- LYPD1 (LY6/PLAUR domain containing 1)
- MAGEA3 (MAGE family member A3)
- MAGEA6 (MAGE family member A6)
- MAP1B (microtubule associated protein 1B)
- MDK (midkine)
- MSX1 (msh homeobox 1)
- MTERF3 (mitochondrial transcription termination factor 3)
- MYBL1 (MYB proto-oncogene like 1)
- NELL2 (neural EGFL like 2)
- OLFM1 (olfactomedin 1)
- PHLDA1 (pleckstrin homology like domain family A member 1)
- PLAT (plasminogen activator, tissue type)
- PRKAR2B (protein kinase cAMP-dependent type II regulatory subunit beta)
- PSPH (phosphoserine phosphatase)
- PTX3 (pentraxin 3)
- RBP1 (retinol binding protein 1)
- SCG2 (secretogranin II)
- SERPINE2 (serpin family E member 2)
- SFRP1 (secreted frizzled related protein 1)
- TIAM1 (TIAM Rac1 associated GEF 1)
- TMEM158 (transmembrane protein 158)
- WARS1 (tryptophanyl-tRNA synthetase 1)
